MGS770 Murine age13mo gastroc mitochondiral DNA polymerase def v control GSE21189
Mus musculus, Enrichr library SysMyo Muscle Gene Sets

Study: GSE21189
Set type: genes differentially expressed in disease samples or models against controls
Resource: http://sys-myo.rhcloud.com/

Down-regulated or lower (127):
- Mtnap1 (mitochondrial nucleoid associated protein 1)
- Qki (quaking, KH domain containing RNA binding)
- Fxyd6 (FXYD domain-containing ion transport regulator 6)
- Acadvl (acyl-Coenzyme A dehydrogenase, very long chain)
- Smtnl1 (smoothelin-like 1)
- Slc25a33 (solute carrier family 25, member 33)
- Mapkapk2 (MAP kinase-activated protein kinase 2)
- Gpt (glutamic pyruvic transaminase, soluble)
- Cox7a1 (cytochrome c oxidase subunit 7A1)
- Hadh (hydroxyacyl-Coenzyme A dehydrogenase)
- Apbb2 (amyloid beta precursor protein binding family B member 2)
- Rtn4ip1 (reticulon 4 interacting protein 1)
- Ppcs (phosphopantothenoylcysteine synthetase)
- Hipk2 (homeodomain interacting protein kinase 2)
- Cgref1 (cell growth regulator with EF hand domain 1)
- Pex11a (peroxisomal biogenesis factor 11 alpha)
- Hspb6 (heat shock protein family B (small) member 6)
- Bcat2 (branched chain aminotransferase 2, mitochondrial)
- Nudt8 (nudix hydrolase 8)
- Oxct1 (3-oxoacid CoA transferase 1)
- Stau2 (staufen double-stranded RNA binding protein 2)
- Mdh1 (malate dehydrogenase 1, NAD (soluble))
- Spmip3 (sperm microtubule inner protein 3)
- Atp1b1 (ATPase, Na+/K+ transporting, beta 1 polypeptide)
- Zfp52 (zinc finger protein 52)
- Ivd (isovaleryl coenzyme A dehydrogenase)
- Uqcrc1 (ubiquinol-cytochrome c reductase core protein 1)
- Pcp4l1 (Purkinje cell protein 4-like 1)
- Serpinf1 (serine (or cysteine) peptidase inhibitor, clade F, member 1)
- Panx1 (pannexin 1)
- Glrx (glutaredoxin)
- Tmem37 (transmembrane protein 37)
- Dnaja4 (DnaJ heat shock protein family (Hsp40) member A4)
- Slc25a20 (solute carrier family 25 (mitochondrial carnitine/acylcarnitine translocase), member 20)
- Wfs1 (wolframin ER transmembrane glycoprotein)
- Map1a (microtubule-associated protein 1 A)
- Tnc (tenascin C)
- Lims1 (LIM and senescent cell antigen-like domains 1)
- Pdpr (pyruvate dehydrogenase phosphatase regulatory subunit)
- Zfp768 (zinc finger protein 768)
- Alkbh7 (alkB homolog 7)
- Rcan2 (regulator of calcineurin 2)
- Ppa1 (pyrophosphatase (inorganic) 1)
- Ppm1b (protein phosphatase 1B, magnesium dependent, beta isoform)
- Fads6 (fatty acid desaturase domain family, member 6)
- Cat (catalase)
- 1700001O22Rik (RIKEN cDNA 1700001O22 gene)
- Dbt (dihydrolipoamide branched chain transacylase E2)
- Bdh1 (3-hydroxybutyrate dehydrogenase, type 1)
- Pi16 (peptidase inhibitor 16)
- Fhl1 (four and a half LIM domains 1)
- Pcca (propionyl-Coenzyme A carboxylase, alpha polypeptide)
- Stom (stomatin)
- Cpt2 (carnitine palmitoyltransferase 2)
- Acsl1 (acyl-CoA synthetase long-chain family member 1)
- Fndc5 (fibronectin type III domain containing 5)
- Dnajc27 (DnaJ heat shock protein family (Hsp40) member C27)
- Dkk3 (dickkopf WNT signaling pathway inhibitor 3)
- Phyh (phytanoyl-CoA hydroxylase)
- Ndufv1 (NADH:ubiquinone oxidoreductase core subunit V1)
- Ckmt2 (creatine kinase, mitochondrial 2)
- Thbs4 (thrombospondin 4)
- Lpl (lipoprotein lipase)
- Acads (acyl-Coenzyme A dehydrogenase, short chain)
- Apol6 (apolipoprotein L 6)
- Prg4 (proteoglycan 4 (megakaryocyte stimulating factor, articular superficial zone protein))
- 5031439G07Rik (RIKEN cDNA 5031439G07 gene)
- Myoc (myocilin)
- Pacrg (PARK2 co-regulated)
- Spats2 (spermatogenesis associated, serine-rich 2)
- Ighg2c (immunoglobulin heavy constant gamma 2C)
- Irx3 (Iroquois related homeobox 3)
- Epb41l5 (erythrocyte membrane protein band 4.1 like 5)
- Fam234a (family with sequence similarity 234, member A)
- Trp53bp1 (transformation related protein 53 binding protein 1)
- Twsg1 (twisted gastrulation BMP signaling modulator 1)
- Msi2 (musashi RNA-binding protein 2)
- Ddah2 (DDAH family member 2, ADMA independent)
- Fgf1 (fibroblast growth factor 1)
- Zfp385b (zinc finger protein 385B)
- Spred3 (sprouty-related EVH1 domain containing 3)
- Coq10a (coenzyme Q10A)
- Retsat (retinol saturase (all trans retinol 13,14 reductase))
- Mims1 (mitochondrial inner membrane scaffold 1)
- Usp13 (ubiquitin specific peptidase 13 (isopeptidase T-3))
- Prkg1 (protein kinase, cGMP-dependent, type I)
- Kcnma1 (potassium large conductance calcium-activated channel, subfamily M, alpha member 1)
- Alpk3 (alpha-kinase 3)
- Pgp (phosphoglycolate phosphatase)
- Fam20b (FAM20B, glycosaminoglycan xylosylkinase)
- Dusp18 (dual specificity phosphatase 18)
- Trim16 (tripartite motif-containing 16)
- Lpgat1 (lysophosphatidylglycerol acyltransferase 1)
- Ndufs1 (NADH:ubiquinone oxidoreductase core subunit S1)
- Ppp1r13b (protein phosphatase 1, regulatory subunit 13B)
- Ldhd (lactate dehydrogenase D)
- Vegfb (vascular endothelial growth factor B)
- Ankrd2 (ankyrin repeat domain 2)
- Pik3cb (phosphatidylinositol-4,5-bisphosphate 3-kinase catalytic subunit beta)
- Olfml2b (olfactomedin-like 2B)
- Dgat2 (diacylglycerol O-acyltransferase 2)
- Acaa2 (acetyl-CoA acyltransferase 2)
- Ppara (peroxisome proliferator activated receptor alpha)
- Slc25a29 (solute carrier family 25 (mitochondrial carrier, palmitoylcarnitine transporter), member 29)
- Hacl2 (2-hydroxyacyl-CoA lyase 2)
- Gpam (glycerol-3-phosphate acyltransferase, mitochondrial)
- Chchd4 (coiled-coil-helix-coiled-coil-helix domain containing 4)
- Tmem65 (transmembrane protein 65)
- Cyb5b (cytochrome b5 type B)
- Cbr2 (carbonyl reductase 2)
- Alas1 (aminolevulinic acid synthase 1)
- Bckdhb (branched chain ketoacid dehydrogenase E1, beta polypeptide)
- Ago4 (argonaute RISC catalytic subunit 4)
- Col1a2 (collagen, type I, alpha 2)
- Ttc39c (tetratricopeptide repeat domain 39C)
- Hspa1l (heat shock protein 1-like)
- Cacna2d4 (calcium channel, voltage-dependent, alpha 2/delta subunit 4)
- Mrgprf (MAS-related GPR, member F)
- Slc22a5 (solute carrier family 22 (organic cation transporter), member 5)
- Hbegf (heparin-binding EGF-like growth factor)
- Hspb7 (heat shock protein family B (small) member 7)
- Macf1 (microtubule-actin crosslinking factor 1)
- Mb (myoglobin)
- Sdhb (succinate dehydrogenase complex, subunit B, iron sulfur (Ip))
- Diaph1 (diaphanous related formin 1)
- Cryab (crystallin, alpha B)
- RP23-281H4.12
